Organism: Homo sapiens
Source: Harmonizome dataset Tahoe Therapeutics Tahoe 100M Perturbation Atlas
Set type: drug perturbation
Association: gene-drug perturbation associations by differential expression of gene following drug perturbation
Measurement: gene expression by RNA-seq

Increased expression (100):
NDRG1, VEGFA, MYH9, P4HB, BHLHE40, GBE1, TRIO, STC2, FAM13A, RBPJ, HLA-B, FTH1, GLUL, SMOX, SFTPA2, BNIP3, SHB, HUWE1, UBR5, GRB10, ZMIZ1, RPL37A, PLEC, RICTOR, UBA6,
DDIT4, FLNA, TNIP1, MACF1, ESYT2, P4HA1, HIVEP2, HNRNPA1, RACK1, GPC6, SLC2A1, IRAK3, MED15, NUMA1, HNRNPH1, GNPDA1, SMAD3, EYA1, PRRC2C, COPA, RBM39, PRELID2, TMSB4X, HILPDA, RPL35A,
FAM20C, RPL3, FAT1, PLOD2, PAG1, LUC7L3, HELZ, SUPT5H, RPL11, TBC1D22A, PNN, FOSL1, PPDPF, ACADVL, SNX13, SF3B1, GUK1, RPL38, MIDEAS, RNF145, RPS27, POFUT4, PGK1, KMT2C, AFDN,
CEP250, ARFGAP1, WDR45B, SLC6A6, TMED9, NCOR2, CFB, FLNB, LMNA, DHX15, RAB6A, HLA-C, RPL36, RPS26, NONO, ARAP1, PJA2, UBE2H, ANGPTL4, USP36, MAP4K4, HIF1A, CNOT4, YEATS2, CLMN

Decreased expression (100):
- GAPDH (glyceraldehyde-3-phosphate dehydrogenase)
- HSPA5 (heat shock protein family A (Hsp70) member 5)
- UBC (ubiquitin C)
- ASPH (aspartate beta-hydroxylase)
- NPM1 (nucleophosmin 1)
- VIM (vimentin)
- FN1 (fibronectin 1)
- EXT1 (exostosin glycosyltransferase 1)
- CANX (calnexin)
- TMEM156 (transmembrane protein 156)
- SQSTM1 (sequestosome 1)
- ATP2B1 (ATPase plasma membrane Ca2+ transporting 1)
- ITGA2 (integrin subunit alpha 2)
- CYP1B1 (cytochrome P450 family 1 subfamily B member 1)
- ITGA1 (integrin subunit alpha 1)
- VCL (vinculin)
- RPS27A (ribosomal protein S27a)
- NRG1 (neuregulin 1)
- HSP90AB1 (heat shock protein 90 alpha family class B member 1)
- AHNAK (AHNAK nucleoprotein)
- SYT1 (synaptotagmin 1)
- S100A6 (S100 calcium binding protein A6)
- PDE4D (phosphodiesterase 4D)
- PCBP2 (poly(rC) binding protein 2)
- ZSWIM6 (zinc finger SWIM-type containing 6)
- PTGS2 (prostaglandin-endoperoxide synthase 2)
- ENO1 (enolase 1)
- SVIL (supervillin)
- MAP1B (microtubule associated protein 1B)
- ARL6IP1 (ARL6 interacting reticulophagy regulator 1)
- HSP90AA1 (heat shock protein 90 alpha family class A member 1)
- PLEKHA5 (pleckstrin homology domain containing A5)
- TXNRD1 (thioredoxin reductase 1)
- NFE2L2 (NFE2 like bZIP transcription factor 2)
- IFI16 (interferon gamma inducible protein 16)
- SPDYA (speedy/RINGO cell cycle regulator family member A)
- ASPM (assembly factor for spindle microtubules)
- HSP90B1 (heat shock protein 90 beta family member 1)
- ATP1B1 (ATPase Na+/K+ transporting subunit beta 1)
- VMP1 (vacuole membrane protein 1)
- OSMR (oncostatin M receptor)
- AHR (aryl hydrocarbon receptor)
- MBD5 (methyl-CpG binding domain protein 5)
- ABL2 (ABL proto-oncogene 2, non-receptor tyrosine kinase)
- ASH1L (ASH1 like histone lysine methyltransferase)
- CRIM1 (cysteine rich transmembrane BMP regulator 1)
- KLHL5 (kelch like family member 5)
- MKLN1 (muskelin 1)
- TXNIP (thioredoxin interacting protein)
- HNRNPC (heterogeneous nuclear ribonucleoprotein C)
- IER3 (immediate early response 3)
- KCNQ5 (potassium voltage-gated channel subfamily Q member 5)
- AEBP2 (AE binding protein 2)
- BICD1 (BICD cargo adaptor 1)
- FOXP1 (forkhead box P1)
- CALU (calumenin)
- CD55 (CD55 molecule (Cromer blood group))
- PHLDA1 (pleckstrin homology like domain family A member 1)
- NCOA7 (nuclear receptor coactivator 7)
- RAB10 (RAB10, member RAS oncogene family)
- GCC2 (GRIP and coiled-coil domain containing 2)
- PDIA4 (protein disulfide isomerase family A member 4)
- ANKRD28 (ankyrin repeat domain 28)
- NUCKS1 (nuclear casein kinase and cyclin dependent kinase substrate 1)
- EIF2AK2 (eukaryotic translation initiation factor 2 alpha kinase 2)
- CTNNB1 (catenin beta 1)
- FNDC3A (fibronectin type III domain containing 3A)
- ETV1 (ETS variant transcription factor 1)
- CAPN2 (calpain 2)
- SLC38A2 (solute carrier family 38 member 2)
- STAT1 (signal transducer and activator of transcription 1)
- ATF6 (activating transcription factor 6)
- RPS24 (ribosomal protein S24)
- CDC42BPA (CDC42 binding protein kinase alpha)
- TPT1 (tumor protein, translationally-controlled 1)
- ZC3H12C (zinc finger CCCH-type containing 12C)
- SMYD3 (SET and MYND domain containing 3)
- GFPT1 (glutamine--fructose-6-phosphate transaminase 1)
- TBC1D8 (TBC1 domain family member 8)
- CTNNA1 (catenin alpha 1)
- POTEF (POTE ankyrin domain family member F)
- DSG2 (desmoglein 2)
- SOS1 (SOS Ras/Rac guanine nucleotide exchange factor 1)
- PLCB1 (phospholipase C beta 1)
- ZBTB20 (zinc finger and BTB domain containing 20)
- CENPF (centromere protein F)
- ANKRD17 (ankyrin repeat domain 17)
- THBS1 (thrombospondin 1)
- NRP1 (neuropilin 1)
- MBNL1 (muscleblind like splicing regulator 1)
- SLC25A36 (solute carrier family 25 member 36)
- PALLD (palladin, cytoskeletal associated protein)
- FRYL (FRY like transcription coactivator)
- USP34 (ubiquitin specific peptidase 34)
- TAS2R14 (taste 2 receptor member 14)
- PAFAH1B1 (platelet activating factor acetylhydrolase 1b regulatory subunit 1)
- RHOA (ras homolog family member A)
- HMGA2 (high mobility group AT-hook 2)
- SP100 (SP100 nuclear body protein)
- RANBP17 (RAN binding protein 17)

Gene list: Ferulic acid_SW 900
Ferulic acid perturbation in SW 900 cell line (Tahoe Therapeutics)
